Organism: Homo sapiens
Source: Harmonizome dataset Tahoe Therapeutics Tahoe 100M Perturbation Atlas
Set type: drug perturbation
Association: gene-drug perturbation associations by differential expression of gene following drug perturbation
Measurement: gene expression by RNA-seq

Increased expression (100):
TXNRD1, HSP90AB1, RAD51B, TRIO, KPNA4, KTN1, TPM3, SLC2A3, PABPC1, PCBP2, ERRFI1, HERC4, MARCHF4, ZCCHC7, RPS12, RTN4, ZFAND3, OGA, RPS3, NFAT5, SFPQ, TOP2A, GRAMD1B, NPM1, ITGB1,
XPO1, MCL1, NAP1L1, CSNK1A1, WSB1, IMMP2L, COPA, VIM, RPL37, STAT1, ZNF638, RUSC2, CRIM1, ATP11A, ANO6, NUFIP2, FBXO11, RBM25, IGF2BP3, BIRC6, ZNF292, GPHN, SLC4A7, AGAP1, RPS8,
TMEM41B, PHIP, TEAD1, BNIP3L, RPS18, ANKRD36, KLF7, CCNL1, YBX1, SMURF2, SRGAP1, ADAM17, TFDP2, PGK1, JMJD1C, BBX, OGT, MYH9, PNN, POLR2B, RNF145, VMP1, PPME1, GATAD2B, SYNE2,
USP34, SIPA1L1, SET, PPP6R3, CTTNBP2NL, PTK2, COG5, YES1, MACF1, SMC4, TAS2R14, CSDE1, NFE2L2, ATXN2, LUC7L2, MAP3K14, RPL37A, TNPO3, PTPN12, R3HDM2, SMYD3, EXOC4, PLCB4, ADAM9, ANKIB1

Decreased expression (100):
GAPDH, HSPA5, ACTG1, TMSB10, PTMA, SCD, HLA-B, ITPR2, RPS15, RPS21, POTEF, IFI6, IGF2, YWHAB, DEK, HSP90AA1, RPL8, TPT1, NCOA7, RPL34, PHLDB2, CCND1, RPL35A, EGR1, RPL38,
RSL1D1, EEF2, TUBB, PARP14, FUS, OSMR, GNAS, H1-0, TM4SF1, RYR3, IER3, POLR2A, TPM2, MTHFD1L, S100A10, BASP1, PITPNC1, DNAJA1, GOLGB1, ERO1A, KHSRP, HMGA2, CANX, CAVIN1, PDE10A,
NUCKS1, TCEAL4, MARCKS, VCL, FTH1, TPM4, SRP72, MAP1LC3B, HNRNPK, PPIB, SHANK2, SF3B2, JUN, DHFR, STAU1, EIF4A1, ASTN2, TANC2, NLGN1, IFIH1, IQGAP1, EPAS1, STC1, LMAN1, UBB,
RPS10, COL5A2, COXFA4L3, HLA-C, AHNAK, NOLC1, RPL11, TFPI2, CD2AP, ZNF217, TRMT11, RIMS2, PDIA3, CACNA2D1, BMP5, RPL32, CCT4, FSCN1, ATN1, PRH1, AKAP12, ATP5F1B, BNC2, ATP2B1, CUX1

Gene list: Clopidogrel_NCI-H23
Clopidogrel perturbation in NCI-H23 cell line (Tahoe Therapeutics)
